# CPC006 VCAP 24H-mk-0591-80.0

Organism: Homo sapiens
Source: Enrichr library LINCS L1000 Chem Pert
Set type: genes differentially expressed after treatment with a drug or compound
Resource: https://clue.io/

Up-regulated or higher (35):
AASS, CHRNG, VCL, SYNGR3, PRR14, CACNA1I, ANKRD12, CCKAR, GYG2, AKT1, ARHGAP35, BNC2, CLDN18, CEP97, MNAT1, FERMT2, BABAM2, HSD17B12, CLN3, RETREG2, CRBN, CDKN2D, GPR135, CD81, IL2RB,
EP300, CASKIN2, CDHR1, TBC1D1, EYA2, INE1, COMMD4, GNA11, ANAPC5, CDK1

Down-regulated or lower (19):
EML3, ABCA6, CNGB1, CLSTN1, BAHD1, CETN3, ATP2B2, CCDC81, TRAM2, ATG12, FEN1, CPOX, CAPRIN2, WNT7A, ADAMTS9, QTMAN, WSB2, C6orf62, DYRK2
